AZD-8055_MIA PaCa-2
Homo sapiens, Harmonizome dataset Tahoe Therapeutics Tahoe 100M Perturbation Atlas

AZD-8055 perturbation in MIA PaCa-2 cell line (Tahoe Therapeutics)

Set type: drug perturbation
Association: gene-drug perturbation associations by differential expression of gene following drug perturbation
Measurement: gene expression by RNA-seq

Increased expression (100):
PSD3 ERRFI1 TXNRD1 MACF1 SEMA3A FMNL2 KMT2E KTN1 NPM1 CAPRIN2 EMP1 DST RAB27B PTPN12 EZR SLC4A7 JMJD1C SPAG9 TM4SF1 HSP90AB1 IGF2BP3 RPS2 APP HSPA8 TFPI
EEF2 ARHGAP5 RUNX1 IGF2BP2 SLC20A1 ZEB1 EREG ASAP1 TRIP12 WWTR1 HSP90B1 HSPA9 COL5A2 PYGL BNIP3L OSBPL8 EIF4G1 YBX3 RPS6 ANXA1 GPRC5A RPS18 HOOK2 PODXL GOLGB1
SET YWHAZ PRKDC NPAS2 POTEF DYNC1H1 KLF6 CDCP1 EEF1A1 BIRC3 EIF4G2 USP9X ZFAND3 CLTC CEP170 RAI1 ZMYND8 RPS6KA3 VEGFC PRRC2C PDE10A ERO1A EIF3A ITGB1 MATR3
DNER BRAF IPO7 SGK1 PCBP2 ADAR PABPC1 SERPINA3 PLK2 PYGB ZBTB38 CNOT2 XPO1 SON RLF AFF4 CSNK1A1 MYH10 SLC38A2 RAB7A H1-0 ZFP36L1 PAPOLA MYO9B VMP1

Decreased expression (100):
PTMA, VIM, TMSB10, NFAT5, DLG1, GAPDH, HLA-B, RPL35A, RIGI, VCL, TMSB4X, ZC3HAV1, SERPINE1, GNB1, IL1RAPL1, CSMD3, EHBP1, IFIH1, EGR1, EPHA4, GBE1, LRRC49, IFIT2, TIMP2, IFI6,
RPS24, MYOF, SP100, EGFR, GNAS, PRELID2, HDAC9, INTS6, EFNA5, PLSCR1, TPT1, SRGN, IMMP2L, RAD51B, STK17A, CD44, KDM4B, OSMR, AEBP2, S100A9, PLOD1, GNPDA1, GNGT1, TNS3, SEMA3C,
GCNT2, RASSF8, CLIP2, PTPRF, EPB41, IFITM1, RPL34, HSPG2, HLA-A, LRP1B, PMP22, TGM2, CADM2, TAS2R14, RNF213, LPP, FHIP1A, BABAM2, NCEH1, GSK3B, ISG15, CAVIN1, OGDH, SLC39A10, PIAS2,
S100A10, OASL, RPS28, EXT1, RPL9, TMTC2, COTL1, SPDYA, CD109, SMIM44, CCDC91, RALY, TOMM20, PTPN1, CBFA2T2, PATJ, RPS27A, TBCA, FBXO11, CCND1, HMGB1, ANXA2, ACTG1, DOCK11, MBD5
